Organism: Homo sapiens
Source: Harmonizome dataset PerturbAtlas Signatures of Differentially Expressed Genes for Gene Perturbations
Set type: gene perturbation
Association: gene-gene perturbation associations by differential expression of gene A following perturbation of gene B
Measurement: gene expression by RNA-seq

Increased expression (41):
AVPR2, UBE2L3, COX6B2, SH2D2A, MAN1B1, IMPDH2, NOXO1, SGSM2, DDX39A, CIAO3, GPR55, MYO15B, FARP2, TTC9B, RRAS, FEN1, VSIG2, AHNAK2, SEMA4D, CACFD1, TMC4, CPTP, POR, CFAP410, NNAT,
ESAM, CIRBP, MAPK8IP1, OGFOD2, NLRP9, SLC8B1, CCDC107, KIF17, TBC1D20, GPRC5B, GFAP, LTA4H, FPGS, HDDC3, NSD1, METRN

Decreased expression (76):
- TEX28 (testis expressed 28)
- ABHD14A (abhydrolase domain containing 14A)
- LRTOMT (leucine rich transmembrane and O-methyltransferase domain containing)
- SLC9A3 (solute carrier family 9 member A3)
- RECQL4 (RecQ like helicase 4)
- C11orf21 (chromosome 11 open reading frame 21)
- MMP24 (matrix metallopeptidase 24)
- SLC25A35 (solute carrier family 25 member 35)
- POM121 (POM121 transmembrane nucleoporin)
- CHI3L1 (chitinase 3 like 1)
- TRAPPC4 (trafficking protein particle complex subunit 4)
- SLC4A4 (solute carrier family 4 member 4)
- ZDHHC8 (zDHHC palmitoyltransferase 8)
- PRICKLE3 (prickle planar cell polarity protein 3)
- TEPSIN (TEPSIN adaptor related protein complex 4 accessory protein)
- ASMTL (acetylserotonin O-methyltransferase like)
- SRPK3 (SRSF protein kinase 3)
- CORO1A (coronin 1A)
- MELTF (melanotransferrin)
- AZU1 (azurocidin 1)
- LRRC75A (leucine rich repeat containing 75A)
- MYH7B (myosin heavy chain 7B)
- PER3 (period circadian regulator 3)
- SHMT2 (serine hydroxymethyltransferase 2)
- NUP62 (nucleoporin 62)
- BAIAP2L2 (BAR/IMD domain containing adaptor protein 2 like 2)
- NCR3 (natural cytotoxicity triggering receptor 3)
- NEUROG3 (neurogenin 3)
- L3MBTL2 (L3MBTL histone methyl-lysine binding protein 2)
- DIPK1B (divergent protein kinase domain 1B)
- MPI (mannose phosphate isomerase)
- IRF2BPL (interferon regulatory factor 2 binding protein like)
- DCDC2B (doublecortin domain containing 2B)
- ERBB2 (erb-b2 receptor tyrosine kinase 2)
- NUPR1 (nuclear protein 1, transcriptional regulator)
- ACTN4 (actinin alpha 4)
- SUPT4H1 (SPT4 homolog, DSIF elongation factor subunit)
- ITGB2 (integrin subunit beta 2)
- DMPK (DM1 protein kinase)
- WDR13 (WD repeat domain 13)
- GAS6 (growth arrest specific 6)
- ENKD1 (enkurin domain containing 1)
- PPM1N (protein phosphatase, Mg2+/Mn2+ dependent 1N (putative))
- SRRM5 (serine/arginine repetitive matrix 5)
- NOP16 (NOP16 nucleolar protein)
- CCDC154 (coiled-coil domain containing 154)
- MNMIP1 (manchette microtubule inner protein 1)
- CATIP (ciliogenesis associated TTC17 interacting protein)
- LRRC46 (leucine rich repeat containing 46)
- SLC25A6 (solute carrier family 25 member 6)
- LENG9 (leukocyte receptor cluster member 9)
- SLCO4A1 (solute carrier organic anion transporter family member 4A1)
- BSG (basigin (Ok blood group))
- TRABD (TraB domain containing)
- ATG10 (autophagy related 10)
- ZNF433 (zinc finger protein 433)
- BCL7A (BAF chromatin remodeling complex subunit BCL7A)
- PHKG2 (phosphorylase kinase catalytic subunit gamma 2)
- WDR90 (WD repeat domain 90)
- SH3D19 (SH3 domain containing 19)
- PHKG1 (phosphorylase kinase catalytic subunit gamma 1)
- MPRIP (myosin phosphatase Rho interacting protein)
- ANKMY1 (ankyrin repeat and MYND domain containing 1)
- LMNTD2 (lamin tail domain containing 2)
- MMP19 (matrix metallopeptidase 19)
- HDGFL3 (HDGF like 3)
- KHNYN (KH and NYN domain containing)
- SLC16A8 (solute carrier family 16 member 8)
- LDLRAD2 (low density lipoprotein receptor class A domain containing 2)
- DTX4 (deltex E3 ubiquitin ligase 4)
- TSSK3 (testis specific serine kinase 3)
- ZNF273 (zinc finger protein 273)
- RUNX2 (RUNX family transcription factor 2)
- TRPA1 (transient receptor potential cation channel subfamily A member 1)
- COL9A3 (collagen type IX alpha 3 chain)
- SZT2 (SZT2 subunit of KICSTOR complex)

Set: Perturb_772_KD_SRRM2_SRP366559
KD perturbation targeting SRRM2 in acute myeloid leukemia cell THP-1 cell line (Study accession: SRP366559) (PerturbAtlas)
